ZNF512
Homo sapiens, Enrichr library LINCS L1000 CRISPR KO Consensus Sigs

Set type: genes differentially expressed after knockdown, knockout, mutation or overexpression of the named gene
Resource: https://maayanlab.cloud/sigcom-lincs/#/Download

Up-regulated or higher (248):
ABLIM1, ADCY9, ADGRF5, ADM, AEBP1, AHNAK, AHR, AKAP12, AMDHD2, ANGPT2, ANOS1, ANXA3, APOD, AQP3, ARAP2, ARHGAP29, ARHGEF3, ARHGEF7, ASAP2, ASPN, ASS1, ATF4, ATP9A, AZGP1, BASP1,
BAZ2A, BAZ2B, BCAM, BHLHE41, BRD2, BRD4, BST2, BTG1, CASP2, CBX1, CCN2, CCNG2, CCNL1, CD55, CDKN1A, CGA, CHAC1, CHST15, CLCN7, CLIC5, COL10A1, COL11A1, COL3A1, COL5A2, COMP,
CRABP2, CRK, CTSA, CTSD, CTSL, CXADR, CXCL8, CYP4B1, DCN, DNAJA3, DOCK4, DOCK9, DPP4, DRAM1, ECM1, ELF4, EMP2, EPB41L4B, EPCAM, FABP4, FILIP1L, FN1, FNDC3B, FST, GAA,
GADD45A, GAREM1, GAS1, GLA, GNAS, GOLGA8A, GPRC5A, GRB7, GREM1, HBP1, HMOX1, HOPX, HSF1, HSPA1A, IER5, IFI27, IFI44, IFI44L, IFI6, IFIT1, IFIT3, IGF2BP3, IGF2R, IL1B, IL1R1,
IL6, INHBA, INHBB, INSM1, INSR, IRF7, IRS2, ISG15, JUP, KANK1, KAZN, KCNK1, KIAA0040, KLF13, KLF4, KLF5, KLF6, KLK10, KLK11, KLK5, KLK7, KRT17, KRT23, L1CAM, LAMP5,
LIMCH1, LOX, LPIN1, LPL, LRRC1, LRRC32, LYPD1, LYPD3, MAP7, MARCKS, MBD2, MEIS1, MFAP5, MGLL, MGRN1, MID1, MKNK2, MMP1, MRPS16, MVP, MX1, MX2, MYH9, MYO1B, MYO6,
MYOF, NCOA2, NCOR2, NFATC3, NPAS2, NRCAM, NUAK1, NUP210, NVL, NXN, OAS3, OLFML2B, OSBPL10, PAPSS2, PARP12, PCMTD2, PDZD2, PEG10, PELI1, PERP, PHIP, PIK3CA, PILRB, PLAAT3, PLEKHM1,
PLXNA1, PLXNB2, PLXNC1, PLXND1, PPL, PTK2, PXDN, RAB11FIP1, RAI14, RAP1GAP2, RBMS1, RFTN1, RGCC, RIN2, RSAD2, RUNX1, S100A8, SAMD4A, SCGB1D2, SCGB2A1, SCGB2A2, SCRIB, SEC14L1, SERPINB5, SFRP4,
SGCE, SGK1, SH3BP4, SLC12A2, SLC16A6, SLC38A1, SLC38A2, SLC7A11, SLCO3A1, SMARCC2, SNAI2, SNX11, SOBP, SOWAHC, SOX4, SPATA20, SPATS2L, SPINT1, SPOCK1, SPON1, SPRED2, STK10, SWAP70, SYT17, TBC1D8,
TCTA, TENT5A, TES, TFAP2C, THBS2, TM4SF1, TMEM131L, TNFAIP6, TPD52, TPSB2, TRIB3, TRIM29, TRIO, TSC22D2, UPK3B, WIPI1, WSB1, WWC1, ZKSCAN1, ZMIZ1, ZMYND8, ZNF721, ZNF83

Down-regulated or lower (247):
ACOT7 ACSM3 ADH1C ADH5 AK4 AKAP7 AKR1B10 AKR7A2 ALDH1A2 ALDH2 ALDH9A1 AMD1 ANO10 ANP32E ANPEP AP1S2 APOBEC3G ARHGAP15 ARL3 BAG2 BCHE BCL11B BCL2 BEX1 BIRC3
BIRC5 BNIP3 C1RL CALR CAPN6 CCKBR CCL19 CCL20 CCL21 CCL5 CCNA2 CCNB2 CCNE2 CD2 CD3D CD48 CD69 CD8A CDC20 CDCA4 CDH2 CEP55 CETN2 CHP1 CKB
CLCA1 CNN1 COPS4 CRIPT CRYL1 CST3 CST7 CSTA CTSH CXCL12 CXCL13 CYP3A5 DCXR DDX18 DEFA6 DES DET1 DIRAS3 DLGAP5 DLK1 DNASE1L3 DRC9 DUOX2 EAPP ECI2
EHHADH EMP3 ENO2 EOGT EREG ERLIN2 ESD FABP1 FABP6 FABP7 FAM171A1 FAM216A FBXO11 FBXO5 FCER1A FHL1 FUCA1 GALNT10 GAPDH GATM GCA GINS1 GLIPR1 GLOD4 GNG7
GOLPH3L GPD1L GPI GPR183 GRB14 GSTA4 GZMK HACD1 HMGB2 HMGB3 HPF1 ID1 IFT52 IL2RG IMPA2 IQGAP2 ITGA4 ITM2A JCHAIN KLRB1 KYAT3 LAPTM4B LBH LBR LEFTY1
LGALS2 LMNB1 LSM2 LSM5 LTA4H LTF LYZ MAD2L1 MAGEA3 MAGEA6 MAP2K6 MATN2 MGP MMP7 MPO MPP1 MS4A1 MS4A3 NAT1 NBL1 NEK2 NKG7 NMU NPC2 NPY
NPY1R NSL1 NTS ODC1 OGFOD3 OLFM4 P2RY14 PADI2 PAQR3 PBLD PCP4 PCTP PEX11A PGAM1 PIK3R1 PIP4K2B PKM PLAC8 PLBD1 PMEL POLB POLE2 POLR2I POP4 PRKCB
PRKCQ PRR16 PRUNE1 PSIP1 PSMB3 PSRC1 PTGER3 PTPN22 RAB27A RAD54B RANBP1 RARRES1 RBM34 RFC3 RHOA RHOT1 RNASE6 RPA3 RPL39L RPS5 SACS SAP30 SDHAF3 SELENBP1 SELENOW
SELL SERPINA1 SERPINA3 SERPINE2 SETMAR SFRP1 SKP1 SLC16A1 SLC25A15 SLC3A1 SLC4A1 SMAGP SMS SORD SPART SPC25 SRC SRD5A1 STEAP1 SUB1 TARP TFF1 THYN1 TIPRL TMEM14B
TMEM158 TMEM38B TMEM47 TNC TNFAIP8 TOR1AIP1 TSEN2 TSNAX TXNDC9 TYRP1 UAP1 UGT2A3 VCAM1 VDAC3 VRK1 WFDC2 XK YEATS4 ZBTB18 ZDHHC4 ZDHHC6 ZNF226
